Gene set: CPC006 PC3 24H-chaetocin-0.08
Species: Homo sapiens
Database: Enrichr library LINCS L1000 Chem Pert
Set type: genes differentially expressed after treatment with a drug or compound
Resource: https://clue.io/

Up-regulated or higher (159):
ABCC2, ACAN, ACTN2, ADA, AGPAT2, AK2, AKAP8L, AKAP9, ANK1, ANP32E, AP1S1, APRT, ASAP1, ATF4, ATP2C1, ATP6V0A1, AZGP1P1, BMP7, BNC2, BTN2A2, CA14, CCNA1, CCNB2, CCND1, CDC25C,
CDC42, CDC45, CDR1, CEP72, CHAC1, CLDN18, CRKL, CTBP1, DCAF11, DDX28, DEFB1, DERA, DICER1, DNAJC16, DPM3, DUSP22, EBF2, EDDM3B, EFCAB14, EFHD1, EFNB2, EGLN1, EIF3A, ERLIN1, FGFR3,
GABRB3, GART, GJB3, GK2, GNG13, GOLGB1, GRM5, GSTZ1, GYPA, H2AZ2, HDGFL3, HGD, HHLA1, HIGD1B, HIGD2A, HLA-DQB1, HS2ST1, HS3ST3A1, HSP90B1, HSPH1, HUS1, IGHM, IL12A, IL22RA1, INVS,
ITPR3, JAK1, KAT8, KDM4A, KDM5A, KHDRBS1, KHSRP, KIF14, KRT10, LAMA1, LAP3, LILRB3, LIMK1, LMX1B, LST1, MAGEC3, MAN2B1, MAP4K5, MAPK1IP1L, MBNL1, MEAK7, MELK, NEMP1, NFATC4, NOSIP,
NOX1, NPAS2, NPC1, NREP, NRL, NTRK2, PCK2, PCLAF, PDE4DIP, PDK3, PGRMC1, PIH1D1, PNOC, POLD4, POU5F1P4, PPFIBP2, PPP1R12B, PPP1R9A, PPP3CA, PPP6R1, PRAMEF11, PSMA7, PSMG1, PTK2B, PTPN14,
RANBP9, RASA1, RBFOX1, RHOV, RNF24, RNF34, RSU1, SERPINA6, SF1, SKP1, SLC2A6, SNX3, ST8SIA3, TAF4, TAF6, TCF12, TCP11L1, TFDP1, TFDP2, TGFB2, TGFB3, THG1L, THRA, TJP3, TNPO2,
UBQLN2, WASHC3, WNT7A, WSB2, ZNF232, ZNF821, ZNF83, ZNF862, ZNF91

Down-regulated or lower (153):
AAGAB ABCA2 ABCC3 ACKR1 ACSBG1 ADAMTS7 ADCK2 ADGRB3 ADH5 AFF1 AKAP13 AKT1 ALDH1A2 AMACR ANAPC5 ANKRD1 AP3S2 APC2 APOC2 APOE ARID4B ASAP2 ASPN ASS1 ATF1
ATP6V1D ATRX AURKA AXIN1 B4GALT4 BACE2 BAHCC1 BAIAP2 BBLN BBS10 BCAT1 BHLHE40 BIRC2 BLMH BLNK BLOC1S1 BMERB1 BMP15 BMP7 BUB1B C6orf62 CALD1 CAPNS1 CD33 CD46
CDC42BPA CDH2 CDKN1C CDKN2D CEACAM5 CENPM CENPS CGA CMPK1 COIL COMMD8 COPB2 CPNE3 CPNE6 CREM CSF2RA CSNK2A1 CSPG4 CTAGE11P CTNNA1 CTSV CXCR5 DCAF16 DCPH1 DIPK2B
DLEC1 DNASE2 DPY19L2P2 DTL DYNC2LI1 EBP ECHDC1 ELK4 EPO EPS8L1 ERVMER34-1 ESR1 ETF1 EXO5 FANCI FBLN1 FBXO11 FERMT2 FEV FHL1 FKBP1A FLJ21369 FLJ42627 FXYD7 GABRP
GAPDH GOSR1 GPD2 GPR161 GRID2 GULP1 GZMK H2AZ2 HADHB HCN2 HERPUD1 HESX1 HGF HMGCS1 HNRNPH3 ID4 IL16 ING1 KARS1 KAZN KLK13 KPNB1 LPCAT4 MOG MVB12B
NMRK1 NOL3 NPHP4 NPRL3 NPY NUP133 P2RY13 PLEKHH3 PLP1 PLXND1 PPARG PSG6 RASGRF1 RUVBL1 SLC1A4 SLC37A4 SLC5A6 SOS2 STAT3 STK25 TACC2 TENT4A TRAPPC6A TRIM2 TRPV6
UGDH ZNF365 ZNF669
